Organism: Homo sapiens
Source: Harmonizome dataset CMAP Signatures of Differentially Expressed Genes for Small Molecules
Set type: small molecule perturbation
Association: gene-small molecule associations by differential expression of gene following small molecule perturbation
Measurement: gene expression by microarray

Increased expression (100):
- MIER2 (MIER family member 2)
- HSF2BP (heat shock transcription factor 2 binding protein)
- FLI1 (Fli-1 proto-oncogene, ETS transcription factor)
- CA9 (carbonic anhydrase 9)
- ASIC1 (acid sensing ion channel subunit 1)
- RALGPS1 (Ral GEF with PH domain and SH3 binding motif 1)
- SNRK (SNF related kinase)
- TADA2A (transcriptional adaptor 2A)
- SLC25A37 (solute carrier family 25 member 37)
- LRP1 (LDL receptor related protein 1)
- CNN1 (calponin 1)
- H2BC15 (H2B clustered histone 15)
- GRB7 (growth factor receptor bound protein 7)
- MYO1B (myosin IB)
- TOM1 (target of myb1 membrane trafficking protein)
- DOK4 (docking protein 4)
- GPR161 (G protein-coupled receptor 161)
- LIMD1 (LIM domain containing 1)
- BIRC7 (baculoviral IAP repeat containing 7)
- S100A11 (S100 calcium binding protein A11)
- NEK11 (NIMA related kinase 11)
- GNG7 (G protein subunit gamma 7)
- MAPK7 (mitogen-activated protein kinase 7)
- BMP1 (bone morphogenetic protein 1)
- SYNE3 (spectrin repeat containing nuclear envelope family member 3)
- SAP30 (Sin3A associated protein 30)
- DCTN1 (dynactin subunit 1)
- BTBD7 (BTB domain containing 7)
- C22orf46P (chromosome 22 open reading frame 46, pseudogene)
- DDN (dendrin)
- FAAP100 (FA core complex associated protein 100)
- LAT2 (linker for activation of T cells family member 2)
- URB2 (URB2 ribosome biogenesis homolog)
- SEMA4D (semaphorin 4D)
- APAF1 (apoptotic peptidase activating factor 1)
- TLN2 (talin 2)
- ZCWPW1 (zinc finger CW-type and PWWP domain containing 1)
- NPPA (natriuretic peptide A)
- TMEM63A (transmembrane protein 63A)
- POU2F2 (POU class 2 homeobox 2)
- ORAI3 (ORAI calcium release-activated calcium modulator 3)
- DMTN (dematin actin binding protein)
- RAB11FIP3 (RAB11 family interacting protein 3)
- HDAC7 (histone deacetylase 7)
- ELK4 (ETS transcription factor ELK4)
- LPCAT4 (lysophosphatidylcholine acyltransferase 4)
- SYK (spleen associated tyrosine kinase)
- MAPK8IP3 (mitogen-activated protein kinase 8 interacting protein 3)
- APBA3 (amyloid beta precursor protein binding family A member 3)
- PTK2B (protein tyrosine kinase 2 beta)
- MUC7 (mucin 7, secreted)
- CEP68 (centrosomal protein 68)
- ZNF821 (zinc finger protein 821)
- NF1 (neurofibromin 1)
- EXOC6B (exocyst complex component 6B)
- ZC3H7B (zinc finger CCCH-type containing 7B)
- PATZ1 (POZ/BTB and AT hook containing zinc finger 1)
- JHY (junctional cadherin complex regulator)
- RUNDC3B (RUN domain containing 3B)
- TMC6 (transmembrane channel like 6)
- PLXND1 (plexin D1)
- SYNPO (synaptopodin)
- FBXL18 (F-box and leucine rich repeat protein 18)
- COL8A1 (collagen type VIII alpha 1 chain)
- ZNF528 (zinc finger protein 528)
- PRKACA (protein kinase cAMP-activated catalytic subunit alpha)
- ACOX3 (acyl-CoA oxidase 3, pristanoyl)
- TOB2 (transducer of ERBB2, 2)
- DTX2 (deltex E3 ubiquitin ligase 2)
- BMP4 (bone morphogenetic protein 4)
- SLC9A8 (solute carrier family 9 member A8)
- TMSB15A (thymosin beta 15A)
- RGCC (regulator of cell cycle)
- NCAPH2 (non-SMC condensin II complex subunit H2)
- DNAJB5 (DnaJ heat shock protein family (Hsp40) member B5)
- CHMP6 (charged multivesicular body protein 6)
- CTC1 (CST telomere replication complex component 1)
- SND1-IT1 (SND1 intronic transcript 1)
- CAMKMT (calmodulin-lysine N-methyltransferase)
- TMEM231 (transmembrane protein 231)
- LRP2 (LDL receptor related protein 2)
- CILK1 (ciliogenesis associated kinase 1)
- LOC202181
- NAB2 (NGFI-A binding protein 2)
- RNF122 (ring finger protein 122)
- TRPC1 (transient receptor potential cation channel subfamily C member 1)
- CD82 (CD82 molecule)
- FLII (FLII actin remodeling protein)
- MARS1 (methionyl-tRNA synthetase 1)
- RABGAP1 (RAB GTPase activating protein 1)
- SMG6 (SMG6 nonsense mediated mRNA decay factor)
- GNL3LP1 (G protein nucleolar 3 like pseudogene 1)
- INPP4A (inositol polyphosphate-4-phosphatase type I A)
- SPACA9 (sperm acrosome associated 9)
- RARG (retinoic acid receptor gamma)
- H4C3 (H4 clustered histone 3)
- RTL10 (retrotransposon Gag like 10)
- ITGA2B (integrin subunit alpha 2b)
- EGFL7 (EGF like domain multiple 7)
- RPS6KA2 (ribosomal protein S6 kinase A2)

Decreased expression (99):
- ABCB8 (ATP binding cassette subfamily B member 8)
- ADGRB2 (adhesion G protein-coupled receptor B2)
- ALPK1 (alpha kinase 1)
- ALS2CL (ALS2 C-terminal like)
- AMT (aminomethyltransferase)
- ANKFY1 (ankyrin repeat and FYVE domain containing 1)
- ARHGAP24 (Rho GTPase activating protein 24)
- ARHGEF26 (Rho guanine nucleotide exchange factor 26)
- ATAT1 (alpha tubulin acetyltransferase 1)
- C1R (complement C1r)
- CBL (Cbl proto-oncogene)
- CBLIF (cobalamin binding intrinsic factor)
- CCDC198 (coiled-coil domain containing 198)
- CDK3 (cyclin dependent kinase 3)
- CDON (cell adhesion associated, oncogene regulated)
- CHM (CHM Rab escort protein)
- CHST11 (carbohydrate sulfotransferase 11)
- CLDN11 (claudin 11)
- CNTNAP3B (contactin associated protein family member 3B)
- CRADD (CARD and death domain containing adaptor protein)
- CRYBA2 (crystallin beta A2)
- CSF1R (colony stimulating factor 1 receptor)
- CUZD1 (CUB and zona pellucida like domains 1)
- CYP7B1 (cytochrome P450 family 7 subfamily B member 1)
- DEF6 (DEF6 guanine nucleotide exchange factor)
- DET1 (DET1 partner of COP1 E3 ubiquitin ligase)
- DNAH7 (dynein axonemal heavy chain 7)
- EDAR (ectodysplasin A receptor)
- EDIL3 (EGF like and discoidin domains 3)
- ERCC5 (ERCC excision repair 5, endonuclease)
- EYA3 (EYA transcriptional coactivator and phosphatase 3)
- FBXO2 (F-box protein 2)
- FKBP1B (FKBP prolyl isomerase 1B)
- FKBP5 (FKBP prolyl isomerase 5)
- GDAP1 (ganglioside induced differentiation associated protein 1)
- GPRIN2 (G protein regulated inducer of neurite outgrowth 2)
- GSTCD (glutathione S-transferase C-terminal domain containing)
- GTF2I (general transcription factor IIi)
- H2BC11 (H2B clustered histone 11)
- HLA-DMA (major histocompatibility complex, class II, DM alpha)
- ICOS (inducible T cell costimulator)
- IFNA2 (interferon alpha 2)
- KCNN1 (potassium calcium-activated channel subfamily N member 1)
- KLF13 (KLF transcription factor 13)
- KLHL36 (kelch like family member 36)
- KRT86 (keratin 86)
- LIMS2 (LIM zinc finger domain containing 2)
- LOXL3 (lysyl oxidase like 3)
- LPAR3 (lysophosphatidic acid receptor 3)
- LSM14B (LSM family member 14B)
- LYL1 (LYL1 basic helix-loop-helix family member)
- LYPD3 (LY6/PLAUR domain containing 3)
- MAGEF1 (MAGE family member F1)
- MFHAS1 (multifunctional ROCO family signaling regulator 1)
- MNX1 (motor neuron and pancreas homeobox 1)
- MTERF4 (mitochondrial transcription termination factor 4)
- MTHFSD (methenyltetrahydrofolate synthetase domain containing)
- MTMR12 (myotubularin related protein 12)
- MTSS2 (MTSS I-BAR domain containing 2)
- MUC3B (mucin 3B, cell surface associated)
- NCS1 (neuronal calcium sensor 1)
- NEAT1 (nuclear paraspeckle assembly transcript 1)
- NIPAL2 (NIPA like domain containing 2)
- NTF3 (neurotrophin 3)
- OR1G1 (olfactory receptor family 1 subfamily G member 1)
- OSGEPL1 (O-sialoglycoprotein endopeptidase like 1)
- PARP3 (poly(ADP-ribose) polymerase family member 3)
- PIGQ (phosphatidylinositol glycan anchor biosynthesis class Q)
- PITPNM1 (phosphatidylinositol transfer protein membrane associated 1)
- PLCG2 (phospholipase C gamma 2)
- PPP1R3C (protein phosphatase 1 regulatory subunit 3C)
- PRKG2 (protein kinase cGMP-dependent 2)
- R3HCC1L (R3H domain and coiled-coil containing 1 like)
- RAB3A (RAB3A, member RAS oncogene family)
- RAB3IL1 (RAB3A interacting protein like 1)
- RBMS3 (RNA binding motif single stranded interacting protein 3)
- RFPL1S (RFPL1 antisense RNA 1)
- SAYSD1 (SAYSVFN motif domain containing 1)
- SCGB2A2 (secretoglobin family 2A member 2)
- SCN1B (sodium voltage-gated channel beta subunit 1)
- SCUBE3 (signal peptide, CUB domain and EGF like domain containing 3)
- SENP7 (SUMO specific peptidase 7)
- SLC35F6 (solute carrier family 35 member F6)
- SLC3A1 (solute carrier family 3 member 1)
- SLC44A1 (solute carrier family 44 member 1)
- SLC4A8 (solute carrier family 4 member 8)
- SLC9A2 (solute carrier family 9 member A2)
- STK16 (serine/threonine kinase 16)
- SUGCT (succinyl-CoA:glutarate-CoA transferase)
- SULT1B1 (sulfotransferase family 1B member 1)
- TMEM212 (transmembrane protein 212)
- TRMT2A (tRNA methyltransferase 2A)
- TTLL1 (TTL family tubulin polyglutamylase complex subunit L1)
- ZNF408 (zinc finger protein 408)
- ZNF41 (zinc finger protein 41)
- ZNF446 (zinc finger protein 446)
- ZNF480 (zinc finger protein 480)
- ZNF711 (ZFX family zinc finger ZNF711)
- ZNF747 (zinc finger protein 747)

Set: carbamazepine-5093
